Gene set: Canagliflozin_NCI-H596
Species: Homo sapiens
Database: Harmonizome dataset Tahoe Therapeutics Tahoe 100M Perturbation Atlas
Description: Canagliflozin perturbation in NCI-H596 cell line (Tahoe Therapeutics)
Set type: drug perturbation
Association: gene-drug perturbation associations by differential expression of gene following drug perturbation
Measurement: gene expression by RNA-seq

Increased expression (47):
PABPC1, SETD5, XPO1, EGFR, ACTG1, HSP90AA1, HELZ, PTMA, ERO1A, PDE10A, DSCAM, RPS16, FNDC3B, ENO1, NAP1L1, ASPH, ARID4B, HNRNPA2B1, GAPDH, RPL11, EIF1, DDIT4, TRA2A, MKLN1, DDX1,
RPL37, APP, AKT3, BIRC6, PDE4D, TBC1D22A, JMJD1C, FTL, SERPINE1, HSPA5, AKAP12, ANXA2, FN1, LMO7, AGAP1, ERRFI1, RPS6, RPS21, H3-3B, RPLP0, RPS12, MEIS2

Decreased expression (42):
EXT1, TRIO, HMGA2, STC1, PSD3, TPT1, NALF1, PRKCA, IGFBP3, RIGI, RPL23, HERC4, VIM, MT2A, RPL12, TAS2R14, GBE1, COL6A3, COL5A2, SLC2A3, SLC38A2, ITGB1, RPLP1, RUNX1, JARID2,
MMAB, MYCBP2, RNF213, NDRG1, PKM, CDH13, RPLP2, TMSB10, IMMP2L, RPS8, LDHA, EFNA5, RPL5, GPC6, HNRNPC, IER3, HSP90B1
